Set: Daptomycin_SW 900
Species: Homo sapiens
Database: Harmonizome dataset Tahoe Therapeutics Tahoe 100M Perturbation Atlas
Description: Daptomycin perturbation in SW 900 cell line (Tahoe Therapeutics)
Set type: drug perturbation
Association: gene-drug perturbation associations by differential expression of gene following drug perturbation
Measurement: gene expression by RNA-seq

Increased expression (100):
NPM1, CENPF, MKI67, ASPM, HIF1A, CALM2, NAMPT, SPTBN1, TOP2A, ANLN, HNRNPH1, RACK1, PABPC1, NUCKS1, TXNRD1, SRRM2, PRRC2C, EEF2, RPS6, OGA, FLNA, CKAP2, HSPA8, HDGF, CENPE,
TPX2, CANX, NAP1L1, CXCL8, EIF3A, KIF14, KIF5B, HUWE1, NUP58, MIS18BP1, RNF145, TPM3, LUC7L3, HNRNPU, NEK7, MYH9, SGO2, RICTOR, PAPOLA, GOLGA4, RBM25, HSP90AB1, RAB8B, UGCG, CALR,
KDM3A, NCKAP1, HSP90AA1, PNISR, TM9SF3, XPO1, SLTM, TPR, ZC3H11A, HNRNPA1, RPS12, DLGAP5, WDR45B, AHR, ZFR, NUSAP1, MAP4K4, BUB1, WAC, LCORL, NIPBL, OSMR, SMC4, PRR11, NUF2,
KTN1, SPAG9, EGLN1, MNAT1, FBXO32, DHX15, KIF11, PHIP, FNBP1, OTUD7B, HMMR, ARHGAP11A, PNN, HNRNPA2B1, ZNF292, RPS2, CEP192, EREG, SUCO, CCNB1, RBM39, BASP1, CKAP2L, MATR3, SUPT5H

Decreased expression (100):
- FN1 (fibronectin 1)
- NRG1 (neuregulin 1)
- HMGA2 (high mobility group AT-hook 2)
- ASPH (aspartate beta-hydroxylase)
- EXT1 (exostosin glycosyltransferase 1)
- GLIS3 (GLIS family zinc finger 3)
- EFNA5 (ephrin A5)
- KCNMA1 (potassium calcium-activated channel subfamily M alpha 1)
- GRB10 (growth factor receptor bound protein 10)
- GBE1 (1,4-alpha-glucan branching enzyme 1)
- ZSWIM6 (zinc finger SWIM-type containing 6)
- LIMCH1 (LIM and calponin homology domains 1)
- CYP1B1 (cytochrome P450 family 1 subfamily B member 1)
- P4HB (prolyl 4-hydroxylase subunit beta)
- MRPS6 (mitochondrial ribosomal protein S6)
- SQSTM1 (sequestosome 1)
- RAI14 (retinoic acid induced 14)
- PLIN2 (perilipin 2)
- TRIO (trio Rho guanine nucleotide exchange factor)
- FNDC3B (fibronectin type III domain containing 3B)
- VCL (vinculin)
- SLC5A3 (solute carrier family 5 member 3)
- ZFP36L1 (ZFP36 like 1 zinc finger CCCH-type)
- INTS6 (integrator complex subunit 6)
- PHLDA1 (pleckstrin homology like domain family A member 1)
- TMSB10 (thymosin beta 10)
- AEBP2 (AE binding protein 2)
- NDRG1 (N-myc downstream regulated 1)
- ZC3HAV1 (zinc finger CCCH-type containing, antiviral 1)
- TAS2R14 (taste 2 receptor member 14)
- SYT1 (synaptotagmin 1)
- KCNQ5 (potassium voltage-gated channel subfamily Q member 5)
- IFI27 (interferon alpha inducible protein 27)
- PDE4D (phosphodiesterase 4D)
- HLA-B (major histocompatibility complex, class I, B)
- DNAH5 (dynein axonemal heavy chain 5)
- ZBTB20 (zinc finger and BTB domain containing 20)
- APBB2 (amyloid beta precursor protein binding family B member 2)
- ITGA1 (integrin subunit alpha 1)
- MAML2 (mastermind like transcriptional coactivator 2)
- GAPDH (glyceraldehyde-3-phosphate dehydrogenase)
- SLC35F3 (solute carrier family 35 member F3)
- GPC6 (glypican 6)
- PLCB1 (phospholipase C beta 1)
- AKAP12 (A-kinase anchoring protein 12)
- LRMDA (leucine rich melanocyte differentiation associated)
- IMMP2L (inner mitochondrial membrane peptidase subunit 2)
- ENO2 (enolase 2)
- SOX5 (SRY-box transcription factor 5)
- ERRFI1 (ERBB receptor feedback inhibitor 1)
- LOC102724023 (glutamine amidotransferase class 1 domain containing 3B)
- TENM4 (teneurin transmembrane protein 4)
- LOXL2 (lysyl oxidase like 2)
- RASAL2 (RAS protein activator like 2)
- CADM1 (cell adhesion molecule 1)
- RABGEF1 (RAB guanine nucleotide exchange factor 1)
- CDH11 (cadherin 11)
- RAD51B (RAD51 paralog B)
- PRKCA (protein kinase C alpha)
- TNS3 (tensin 3)
- CD55 (CD55 molecule (Cromer blood group))
- POTEF (POTE ankyrin domain family member F)
- HIPK2 (homeodomain interacting protein kinase 2)
- HMGA1 (high mobility group AT-hook 1)
- PALLD (palladin, cytoskeletal associated protein)
- SPDYA (speedy/RINGO cell cycle regulator family member A)
- SEMA4A (semaphorin 4A)
- ATP2B1 (ATPase plasma membrane Ca2+ transporting 1)
- ARIH1 (ariadne RBR E3 ubiquitin protein ligase 1)
- PTGS2 (prostaglandin-endoperoxide synthase 2)
- IGFBP3 (insulin like growth factor binding protein 3)
- TMEM165 (transmembrane protein 165)
- ACTG1 (actin gamma 1)
- OXR1 (oxidation resistance 1)
- LRRC23 (leucine rich repeat containing 23)
- MBD5 (methyl-CpG binding domain protein 5)
- PDLIM5 (PDZ and LIM domain 5)
- CNIH3 (cornichon family AMPA receptor auxiliary protein 3)
- S100A6 (S100 calcium binding protein A6)
- SFRP1 (secreted frizzled related protein 1)
- TTC28 (tetratricopeptide repeat domain 28)
- SERPINE2 (serpin family E member 2)
- CTBP2 (C-terminal binding protein 2)
- TGFA (transforming growth factor alpha)
- SOX4 (SRY-box transcription factor 4)
- FTL (ferritin light chain)
- SCD (stearoyl-CoA desaturase)
- GPATCH2L (G-patch domain containing 2 like)
- TFPI (tissue factor pathway inhibitor)
- PSD3 (pleckstrin and Sec7 domain containing 3)
- GLUL (glutamate-ammonia ligase)
- EGR1 (early growth response 1)
- TGFB1 (transforming growth factor beta 1)
- IFI6 (interferon alpha inducible protein 6)
- AOPEP (aminopeptidase O (putative))
- IGFBP5 (insulin like growth factor binding protein 5)
- NPAS2 (neuronal PAS domain protein 2)
- NTN4 (netrin 4)
- AHRR (aryl hydrocarbon receptor repressor)
- TBC1D22A (TBC1 domain family member 22A)
